Organism: Homo sapiens
Source: Enrichr library RNAseq Automatic GEO Signatures Human
Set type: genes differentially expressed between conditions of a GEO RNA-seq study

Up-regulated or higher (250):
RAB6C, LINGO2, AL022397.1, TMED7-TICAM2, VWDE, CRISPLD2, EFNB2, BFSP1, SREBF1, CDK19, ZNF658B, SEMA6A, NUDT2, AL078584.1, RIMS2, DIPK2A, FER1L4, KLHL21, SECTM1, BLTP1, CERS6, CSDC2, LRRC37B, CHDH, DDIT4,
KMT2C, TUSC3, PCDHGB8P, ECHDC2, FGF22, LRRC37A4P, PARP4P2, TBL1X, VPS13B, MAOB, LRRC9, RP11-177C12.1, HNRNPA1P35, GJA3, TMEM64, WASHC2EP, KAT2B, NLGN3, CACNA2D1, SLC7A2, PROS1, UBE2D1, MLXIPL, GLDN, NIPAL3,
UBE2Q2P16, SLC25A5P1, LARP6, F13A1, TTC39C, ADAMTS3, ALDH3A2, HIBADH, REM2, SLC5A3, ZDHHC7, STIM1, RP11-648O15.1, TMEM37, HPCA, PDCD4, IKBKGP1, GAB2, ALDH2, TMEM51, RPL9P8, TRPC6, WASH3P, CYYR1, ERMAP,
ATP8A1, C17orf58, EDARADD, TBC1D3K, PLGLB2, SIGLEC17P, FBXO31, PCYOX1, SNTB2, ZNF490, NBEA, PRKN, ITGB3, FGF9, SDHDP6, MEF2C, PTCH1, LGALS3, CCDC85A, HDAC4, NPIPA3, PTPN13, PAN3, MICOS10-NBL1, VTN,
MRPS6, RBP1, SLC16A4, PLEKHA5, GPX4, KIF26A, MAN1A1, DCUN1D2, CMYA5, TMEM106B, HLA-V, HS3ST5, HLA-H, CTD-2319I12.10, RP4-777O23.3, AP000769.1, ZMYND15, DYNC2H1, FOXO4, RP11-335G20.7, TDRD6, GPER1, RP11-553P9.1, STON1, CA5B,
SYCP2, ATP8B4, IMPA2, SSC5D, SEMA3B, ITGA6, SLC24A4, EYA1, ADAMTS1, RPS2P5, EIF4BP7, MARCHF8, BBS1, TMEM191C, CABCOCO1, PTPRQ, SNN, CENPCP1, SNX5P1, ABCA7, DNAH7, EEIG1, ULK2, PLD1, HPSE2,
BDKRB2, RP11-162P23.2, LAYN, GLCCI1, RASSF8, ARID5A, GS1-114I9.3, ZNF516, FOXL2NB, MAP6, SSPN, RP11-109L13.1, ABRAXAS1, MXRA8, FOSL2, AASS, MED14, TPST1, PLA2R1, NOTCH2NLA, TMPRSS9, SPATA20, HIPK3, FOXD2, PMS2P6,
SLC10A5, AC098614.2, SLC44A1, CXXC5, ATAD3C, AC009022.1, PCDH7, CMBL, AGAP10P, FAM9C, MYLK4, NDST4, ARSD, SYT14, SMN2, NAALADL2, CAB39L, POSTN, POLR2A, ARHGEF7, SLC1A2, FLRT2, PLEKHB1, SPTLC2, MASP1,
RSPH3, CHRNA7, SOCS5, PCDH15, ATP6V0D2, CDNF, PREX1, KCNJ5-AS1, NFAT5, SUMF1, CTD-3088G3.8, NPW, DHX40P1, SLC2A3P1, APOLD1, HOXA13, EPHA6, CRYBG3, ADH4, UACA, MID1IP1, SH3GL1P1, PSG3, TMEM191B, JAZF1,
GBP7, OLFML2A, CLEC3B, PYGL, NBPF19, NCOA7, GRK5, NLGN1, PCDHGB7, PER1, ITGA9, AC113404.1, ZBTB4, WARS2, SCPEP1, AQP8, ADAM23, ITGB8, HAND2, F10, NIPAL2, ZNF277, OSR2, PHF13, SIK2

Down-regulated or lower (250):
IFI27, PAG1, TEKT4P2, PDLIM3, ESPNL, NEDD4L, MYBBP1A, SPRED2, KITLG, TCOF1, ZNF334, CH507-9B2.1, TMEM237, IFI44, ECE2, SLC27A4, FDXR, GPCPD1, DUSP2, SLC19A1, DPAGT1, OAS1, NECAB2, RBM14, HRNR,
CTHRC1, GPAT2, LTBP1, PDPN, CH17-264B6.3, SVIL2P, RUMY2, CCN4, IDO1, DLC1, HSD17B2, LRRC37A, TTLL4, EMC9, INKA1, RPS4XP22, AL513523.1, PPIAP6, CXCL10, ETV5, SHROOM3, PLAU, TCF21, MIS12, CDKN2A,
RP11-452G18.2, ITGA7, SMTN, NNMT, PMS2P9, NMI, SYCE1, ATAD3B, RP11-977G19.10, STARD13, ARSJ, PDPR, SPDL1, PALM2AKAP2, RIGI, C1orf115, CCDC91, HYCC1, APCDD1L, MFSD1P1, DDX11L2, DDX47, HMGN2P6, SCRIB, LRRC32,
FBXO39, USP18, PPIAL4C, WASHC1, AC004813.1, SPRY4, IL6, PRAG1, XDH, STMP1, CDKN1A, AL513523.2, DOCK6, RP11-196I18.3, ISM1, RRP12, CAMK2N1, CSF1R, OAS2, PDCD11, RP11-611O2.3, CD4, NEDD1, AGAP9, ANKRD1,
IFIT5, SEPTIN8, TNFSF4, RP4-800M22.2, DUSP4, PARP8, AEN, RUNX2, CHAC1, C8orf58, YBX3, SERPINE1, EIF4A1P2, ITGB5, GPS2P1, SAMHD1, GDF5, NOP56, MX2, AL513412.1, ASAP2, AC007256.5, RP5-1021I20.4, CLDN1, LRATD2,
UTP4, SPATA18, ST3GAL6, GNG2, SNPH, NBPF8, RRP9, EVA1A, KHDRBS3, RNASEK-C17orf49, IFIT1, NEDD9, POLH, AC145212.2, DDX10, IFIH1, AP3M2, RP11-371A22.1, ITGB3BP, NOC3L, PCDH1, DUSP6, ISG15, ATP10A, SEC23B,
RP5-850E9.3, MARS1, ETV4, AC136352.3, CDKN2B, TRIB2, WIPF1, RGPD5, BCL2L1, IFI35, ADGRF5, ELAPOR2, MYLK2, PHC2, BEND3P1, SAMD9L, HOPX, SEL1L3, MDM2, BMP4, ACKR4, THOC5, LIF, TXLNB, SORBS2,
HSPB1P1, PIWIL2, DTNA, TGFB2, RP11-45M22.4, TIGAR, SPRED3, KRT34, AC007969.5, ZNF300P1, MAMDC4, TMEM178B, CDK2AP2, CHD7, NDRG4, GATA6, ZNF880, CDCA7L, OTUD6B, GATM, CTC-360G5.8, PARP9, TDO2, MX1, MARCHF4,
SLC28A3, RP11-958N24.2, NAV1, NPIPB9, HSP90AB2P, NPAS2, CCL5, COLEC10, DACT1, PRMT5, IFI44L, SEPTIN3, SERPIND1, FKBP4, DOCK9, BAX, CHTF18, MIS18BP1, CTAGE4, C3orf80, HOXC8, NOLC1, IPO4, PARP2, CSTF2,
TMEM204, PSME2, PHLDA1, ATP13A2, ACTC1, IFRD2, GLDC, UGCG, MSTO1, SEPTIN11, OAS3, ETV1, EFCC1, CCND3, PFAS, SGIP1, EEF1GP1, ENC1, SLC5A6, FABP5, MDC1, GBP3, HSPA4L, IL21R, NSG1

Gene list: Sustained Tgfβ-Receptor Cultured Msc GSE146066 1
Study: GSE146066
